Organism: Homo sapiens
Source: Harmonizome dataset LINCS L1000 CMAP Signatures of Differentially Expressed Genes for Small Molecules
Set type: small molecule perturbation
Association: gene-small molecule associations by differential expression of gene following small molecule perturbation
Measurement: gene expression by L1000 assay

Increased expression (10):
- AEBP1 (AE binding protein 1)
- ALDH1A1 (aldehyde dehydrogenase 1 family member A1)
- CCN2 (cellular communication network factor 2)
- GABRP (gamma-aminobutyric acid type A receptor subunit pi)
- IGFBP4 (insulin like growth factor binding protein 4)
- MTCL1 (microtubule crosslinking factor 1)
- PGC (progastricsin)
- SCGB1A1 (secretoglobin family 1A member 1)
- TCF4 (transcription factor 4)
- WEE1 (WEE1 G2 checkpoint kinase)

Decreased expression (12):
- CPE (carboxypeptidase E)
- RPS5 (ribosomal protein S5)
- CCNE2 (cyclin E2)
- 1060P11.3
- RGS5 (regulator of G protein signaling 5)
- MFSD12 (major facilitator superfamily domain containing 12)
- CD200 (CD200 molecule)
- CDKN1B (cyclin dependent kinase inhibitor 1B)
- SNX7 (sorting nexin 7)
- MAN1A1 (mannosidase alpha class 1A member 1)
- CSRP2 (cysteine and glycine rich protein 2)
- CRABP2 (cellular retinoic acid binding protein 2)

Set: BRD-A11135865_nor-Binaltorphimine dihydrochloride_MCF7_6.0_h_10.0_um
